Silenced gene: BRF1
Species: Homo sapiens
Database: CM4AI KOLF21J CRISPRi Gene Perturbation Atlas, Harmonizome

Up-regulated genes (382):
ABCC6, ACADS, ACE, ACKR3, ACRV1, ACSS1, ADAMTS4, ADAMTSL2, ADAT3, ADGRB1, ADGRE3, AGBL2, AGFG2, ALDH5A1, ALG13, ALLC, ANGPT4, ANKRD55, APLN, APOBEC3D, APOLTP, ARHGAP9, ASB14, ASCL1, ATP6V1G2,
ATXN1L, BCHE, BCL2L2, BCOR, BET1L, BMP4, BNIP1, BORCS6, C10orf88, C19orf18, C1QTNF4, C20orf203, C21orf140, C22orf23, C2CD4C, C2CD4D, C7orf25, CACNA1E, CALCRL, CARD14, CBX4, CC2D2B, CCDC27, CCDC86, CCL28,
CD70, CDC42BPG, CDC42EP5, CDK3, CES4A, CFAP54, CFAP77, CFAP97D1, CHL1, CHLSN, CHRNA10, CHST4, CIC, CKAP2L, CKAP4, CKMT1B, CLEC19A, CLEC4C, CLGN, CNGA1, CNGB3, CORO2A, CR1, CRTAC1, CSGALNACT1,
CTC1, CX3CL1, CYB5D1, CYP2A13, DACH1, DDIT3, DDX43, DEPTOR, DHRS9, DIRAS2, DISP2, DMRTA1, DNAAF3, DNAH7, DPF2, DRC5, DSC3, DUSP26, DUSP4, DXO, DYNLT3, EFNA2, EMB, EML6, ENO3,
ENTPD6, EPB41L4B, EPS8L1, EXOC3L2, F10, FAM13C, FAM153A, FAM81A, FBRSL1, FBXL3, FCRL5, FGFR3, FLRT1, FOXO4, FPR2, FRAT1, FXN, GABPB2, GAL3ST4, GDAP1L1, GFUS, GGPS1, GHDC, GJB7, GNAI1,
GNRH1, GOLGA6C, GPR179, H2BC18, H3C11, HEXB, HIVEP3, HNF1B, HP1BP3, HPSE2, HRC, HSD11B1, HSF2BP, IFT122, IL17RB, INHBC, INPP5J, IRAK2, IRAK4, JAKMIP3, JRKL, KCNAB2, KCNC1, KCNJ4, KCTD12,
KIF17, KLHDC8A, KLHL17, KPNA2, KYAT1, L1CAM, LAMA4, LAYN, LCP1, LDB3, LENG1, LLGL1, LRRC63, LRRC7, LTC4S, MAP1LC3C, MAP6D1, MARCHF4, MASP1, MB, MBD1, MEI4, MFHAS1, MGAT4A, MGST1,
MID2, MISP3, MMP23B, MMP26, MMP3, MRM1, MRPL13, MSANTD7, MSH2, MSL3, MYCBP2, MYL3, MYLK4, NAP1L1, NAPSA, NAT1, NBN, NBPF14, NDRG4, NEDD9, NFKB2, NICN1, NIPSNAP3A, NLRC4, NMD3,
NMNAT3, NODAL, NOS3, NPAP1, NPHP4, NPHS1, NPIPA2, NPPA, NRF1, NRTN, NSUN7, NUDT13, NUDT4B, NUDT8, OAS3, OCM, OMA1, OOEP, OPRD1, OR10G3, OR2A12, OSBPL11, OSCAR, P2RX2, PAG1,
PAQR9, PCBP1, PCGF1, PDE4C, PEX11B, PFDN2, PHLDA3, PIGQ, PIH1D2, PIK3C2A, PIK3R4, PITPNM1, PLAC8L1, PLD1, PLEKHB1, PLSCR4, PLXNA4, PMP22, PNLIPRP2, PNMA6A, PNPLA5, POLA2, POLR2L, POP4, PORCN,
PPIA, PPIB, PPP1R42, PPT2, PRKCQ, PRNP, PROB1, PRR22, PRSS55, PSMA8, PSMB9, PSTPIP1, PTCHD4, PTK2, PTPN3, PUS10, QTGAL, RAB40B, RAP1GAP, RASGEF1C, RAVER2, RBM46, RBPJL, RDH10, RECQL5,
RGN, RNASE4, RNF103, RNF182, RNF222, RNF43, RPL3L, RRP9, RSPH9, RTL10, RTN1, RTP1, RUNDC3A, SACK1F, SAP30, SAXO4, SBF1, SCRT2, SEMA4G, SERF1A, SFRP4, SFRP5, SFT2D3, SH2D5, SH3GL3,
SHC4, SLAIN2, SLC16A8, SLC19A3, SLC22A31, SLC22A5, SLC25A14, SLC28A1, SLC30A3, SLC35F3, SLC6A1, SNX29, SPG7, SPOCD1, SPRY3, SRGAP2C, SYT11, TADA2B, TAF6L, TAGLN3, TAS2R30, TAS2R4, TCEA3, TCIRG1, TECPR1,
TEP1, TFR2, TGDS, THOP1, TLCD2, TM6SF1, TMEM126A, TMEM139, TMEM167B, TMEM220, TMEM79, TNFRSF11A, TNNI3K, TOGARAM2, TRAPPC14, TRPV1, TSFM, TSPEAR, TTC32, TTLL2, TXNL4B, UBE2V1, UBIAD1, UCMA, UGT3A1,
UPP2, UQCR10, UQCRHL, USP37, VPS37B, WSB2, YJEFN3, ZBTB12, ZCWPW1, ZDHHC1, ZDHHC11B, ZFP92, ZFPM2, ZFYVE27, ZKSCAN4, ZNF106, ZNF184, ZNF350, ZNF432, ZNF446, ZNF454, ZNF502, ZNF512, ZNF536, ZNF540,
ZNF600, ZNF619, ZNF668, ZNF692, ZNF770, ZNF792, ZSCAN20
